Set: BRD-K65366129_-666_A375_6.0_h_10.0_um
Species: Homo sapiens
Database: Harmonizome dataset LINCS L1000 CMAP Signatures of Differentially Expressed Genes for Small Molecules
Set type: small molecule perturbation
Association: gene-small molecule associations by differential expression of gene following small molecule perturbation
Measurement: gene expression by L1000 assay

Increased expression (22):
1060P11.3 ACSM3 ARNT2 COL8A2 CX3CL1 FN1 FTH1 GSN IGFBP5 LDOC1 MGLL MT1F PCP4 PDE4B PPP1R3C PRNP QPCT SLC38A1 SLCO4A1 SPOCK1 SRGN ZDHHC11

Decreased expression (20):
MARCKS, CCND1, AIM2, CTTN, PRDX2, SERPINF1, SELENOP, MSLN, EIF4G1, TENT5A, IFI16, SF3B1, BCL6, PIK3R1, NQO1, CNPY3, RPL37A, CRK, CCNG1, BEX3
